Organism: Homo sapiens
Source: BioGRID ORCS
Library: Human CRISPR Library v.1.1 (CRISPRn, knockout, Cas9)
Format: Pool, negative selection
Genes scored: 17995
Analysis: BAGEL
Hit criterion: Score.1 (Bayes Factor) > 0.0
Study: Behan FM (2019), PMID 30971826

Hits (1255):
NPIPA5, LY75-CD302, RPL7, SF3B5, PRPF38A, RPS15A, SPC25, CCT8, ACTR1A, PLK1, EIF3D, RPL10A, FAU, PSMA2, HSPA9, RRM1, KIF11, PHB1, NUP160, RPA1, PHGR1, RPS4X, DTL, CDC7, SUPT16H,
THOC2, RPL37A, LSM5, DHFR, PKMYT1, PSMC3, VPS28, SPC24, PSMA6, RPL31, POLR3B, XRCC6, EIF1AX, PTPN23, PSMC6, SNRPA1, CDK1, SRP54, NEDD8, RPS19, NCBP2, UBL5, TMA7, SNRPE, RPS20,
RPL34, RPL3, RAN, RABGGTB, PTPN11, PSMB3, PSMA7, PSMA3, PSMA1, POLR2A, MED20, MAT2A, LSM3, H2BC15, H2BC7, FAM86B1, TYMS, RTF2, ATP6V1A, RANGAP1, CHEK1, PHF5A, CSE1L, SMU1, RPS12,
POLR2C, SF3B6, CDK4, ATP6V1B2, EFTUD2, POLR2B, ELOB, ATP6V0C, RPS11, RPS13, NUTF2, CKAP5, RPL27A, SRSF3, RPS14, TSR2, SNRPF, CCNK, RPS28, XAB2, SARS1, DTYMK, SSU72, PRPF8, DARS1,
SNRPG, SF1, RBM14, RRN3, RGPD6, AQR, POLR2L, SNRPD3, DAD1, UBE2N, EIF2S3, U2AF1, RPL32, POLR2K, CDC27, RPS16, INTS11, PRPF19, PPWD1, NARS1, NSA2, ATP6V1C1, IARS1, RACK1, SNU13,
CSNK2B, RPL26, GSPT1, HMGCS1, UTP4, RPS23, RPS21, EIF3F, POLR2F, MAGOH, AARS1, SDE2, CRNKL1, VCP, KAT8, SEC61A1, IPO11, POLR3K, VARS1, FARSB, HSPE1, HNRNPK, RUVBL2, POLR3A, POLD1,
COPB1, ATP6V0D1, PSMD6, SRP19, RPA3, CPSF3, WDR1, CPSF2, RPAP1, MYC, EEF2, BCAS2, KPNB1, SRSF2, UBA52, RPS7, BUD31, NUP133, CLTC, TRIM37, EIF3B, SS18L2, CTCF, PRIM1, DDX18,
PSMA5, CTDP1, MED22, ATP6V1H, MED31, COPS8, RBM39, RPL21, PPIL2, USP39, ANAPC1, CDT1, H2BC3, TSG101, CNOT3, RPA2, ARFRP1, NSF, EXOSC6, TIMM23, RPLP2, TRMT112, LSM7, INTS2, SNAPC3,
EIF2B5, NCBP1, PSMB6, RPS6, CDC123, DHDDS, ATP6V1E1, DUT, RPL12, CHAF1B, BUB3, DHX8, RPS27A, MED11, URI1, GINS2, ACTL6A, SRSF1, RPS15, SART3, PMPCB, ERH, HINFP, WDR33, DBR1,
DNMT1, PSMC4, CSNK1A1, RCL1, AURKB, CDC23, ACTR10, SEC13, SF3A3, POLR2D, NIP7, ALG1L1P, DYNC1H1, PAFAH1B1, EPRS1, CHMP2A, CHKA, PRPF31, RHEB, POLR3F, ECD, CDC16, QARS1, KANSL2, TRAPPC8,
NUP85, COPB2, PCID2, ORC6, SLU7, GTPBP4, SF3B3, RBM22, TOPBP1, IPO13, RPL18A, MCM6, THOC3, CFL1, WDR70, MFAP1, RPL23A, LCE1E, HMGCR, ZRSR2, RPS3, YRDC, PAM16, RPF2, DHX15,
SMC1A, UBE2I, TUBA1B, EIF4E, RPL18, MED12, ADAR, DHX16, COPA, SKP1, EIF4A3, MED30, ATP1A1, TARS1, CCT6A, PSMB7, DHX9, PSMB4, DUSP4, GGPS1, CDC5L, PHB2, UGT1A8, ETF1, RPL5,
PWP2, SNW1, MDN1, HSPD1, MAK16, RPLP0, TUBGCP2, SNRPD2, COPS5, RBMX, MCM3AP, PSMC1, UBIAD1, RRM2, PPP1R7, LARS1, INTS4, RPS9, TUBGCP4, ISCU, ANAPC4, PPAN, POLR3H, SCFD1, TXNL4A,
UBTF, HAUS1, BIRC5, MED23, CENPN, XPO1, RPP30, ESPL1, NRDE2, MAD2L1, NUP43, NAT10, RIOK1, SMC4, SNRNP25, RUVBL1, GINS1, RPL7L1, PUF60, IPPK, VPS25, SF3A1, RAE1, MED6, RSL1D1,
NUP88, CAPZB, MZT1, BRF2, CCT3, EIF3A, H2BC9, CHMP6, RBX1, ELOC, GMPS, NUMA1, RPL23, SF3B1, SSRP1, POLE2, ADSS2, NAMPT, SEC61G, LSM4, TINF2, DDX10, RPS5, BAMBI, RPSA,
EIF2B3, NUDT21, POLR1C, WDR3, TMSB15A, UBAP1, RPL14, YARS1, SMC3, POLR2I, HSP90B1, PPP1R10, PSMB5, SNAPC1, MCM5, U2AF2, STX18, EIF2B2, RBM25, UBA1, RPL4, DYNC1I2, RACGAP1, EIF4G2, SKIC8,
H2BC4, PSMG4, PMPCA, ALG11, USP18, SNRNP200, KIF23, FZD5, BANF1, MARS1, LSM2, RPL15, TRPM7, SF3A2, NELFA, TUT1, NDC80, HCFC1, DIMT1, NAPA, MTBP, CENPK, RPS2, NUP153, HEATR1,
TOP1, COPS6, GTF2E1, POLR1F, NOP56, RBM17, IMP3, MED28, RARS1, RPL6, PSMB2, ANKLE2, MAX, ADSL, MTREX, SF3B4, FIP1L1, CDK7, TUBB, RPL13, NAA50, NPLOC4, FARSA, RAB1A, DDX54,
TCP1, RPL37, LAS1L, SMG6, WDR75, SUPT6H, SUGP1, MCM2, COPZ1, SNAPC4, ZNF335, PSMD14, RIC1, POLR2H, SAP30BP, RBBP4, SLC39A7, MOB4, WEE1, PDAP1, SPOUT1, ERCC3, DDX59, RPL13A, IK,
PTPN1, TARDBP, RPN1, AFG3L2, PSMD3, KIN, BPTF, SUPT5H, NRBP1, NCAPD2, KARS1, SMC6, YJU2, PRMT1, RAD21, BCCIP, THOC5, SACM1L, COP1, CCT5, RFC5, RPL30, ENY2, UXT, PRPF38B,
PRPF6, GRPEL1, TTC1, DDB1, SOD1, EIF3I, POLR2E, RPS8, GPS1, PRPF4, ZBTB11, NUP93, ISY1, NOP58, POLA2, RBBP5, TUBA1C, CWC22, GRB2, SAE1, MED4, RNF20, BET1, SNRPD1, ATR,
SF3B2, CHMP4B, DHX36, XRCC5, UPF2, RPLP1, FSAF1, EIF2B4, TRAPPC3, EXOSC9, RPL36, CHMP3, PDCD7, H2BC13, SNAPC2, TRAPPC11, SPCS3, HNF1A, NOL8, PRAMEF7, INTS7, DDOST, FBXW11, RRP12, DHFR2,
NUP35, ARIH1, CDC20, NVL, POLA1, H2AC16, RAD1, MCM7, NMNAT1, PES1, POM121, NIFK, TFG, ANLN, NEDD1, WDR43, EIF3M, BRIX1, SNRNP27, XRN1, NOM1, TICRR, DDX47, PRAMEF5, H2AC14,
EXOSC2, VHL, GNL3, PPIL4, DSN1, PDCD11, MCTS1, PMF1-BGLAP, PFDN2, RPL27, CARS1, ILF2, FBXO5, PPP1R2, NUP214, ATP6V1G1, GAPDH, GMPPB, PHAX, NPAT, LGR4, NDC1, SMG5, PRC1, DHRS7C,
NOL10, C5orf58, ALYREF, NKAP, COPS4, FAM133B, CHAF1A, ZPR1, RPP40, CCT2, EIF4A1, GTF2E2, RPL11, PGAM4, RPL19, RFC3, POLD2, POP5, TCF7L2, EXOSC3, DDX56, CDC45, TOP3A, INTS10, STRAP,
TSLIG1, H2AB1, COPS2, CTNNB1, SFPQ, RINT1, RPL24, TBCC, SMG1, TBL3, PPP2R1A, NOP16, KRTAP4-12, FAM50A, BRD4, BUD23, MED29, MASTL, UTP15, PSMD12, PRELID1, CENPE, PPT2, MET, ARMC5,
DCTN5, BRF1, MCM4, RPL8, DDA1, EEF1A1, CTNNBL1, SIN3A, TXNL4B, ISG20L2, SBDS, FCF1, RBM18, RPL10, PLRG1, RNMT, AAMP, RFPL4AL1, BCLAF1, PSMG3, WDR82, MMGT1, PPP2R5C, ARCN1, HNRNPU,
TOP2A, RCC1, SLC39A10, POLR2G, MED27, DKC1, INTS5, AK6, GINS4, POT1, APC, ACTR6, SNRNP35, GARS1, KRTAP9-2, MRPL42, OGT, TRAPPC2, RPL28, PCF11, POM121C, RPL22, ORC5, LSM11, TUBGCP3,
NACA, PSMD13, DCTN6, GAK, CDK9, MYH9, PEX13, DNM2, SUPV3L1, ZNHIT2, RABGGTA, PGAM1, RBMX2, PPIAL4G, HIRA, SUPT20H, RBM28, U2SURP, DDX46, CDC26, MED10, DAP, RBM8A, YBX1, TAF1B,
RSPH10B, CCT4, AKIRIN2, TRNT1, INTS9, SRSF7, RPAIN, ATL1, CDC6, CD244, CCDC86, LRRC49, TAF10, NUP155, CDC37, HNRNPL, GPN1, PSMD2, EIF2S2, CCNA2, RFK, GPKOW, NAA15, GSK3B, NOP14,
MLST8, MMS22L, NRF1, MCM3, KANSL3, CFAP20, EIF3E, DDX20, USP5, RAB6A, MPHOSPH10, EXOC3, RPL38, TIMELESS, TUBG1, CCT7, TPX2, LRRC57, EFR3A, RFC2, H2AC6, CPSF4, CMTR1, ACOX1, YAE1,
SUGT1, TPR, H2BC11, SPDL1, HSPA8, PPP4C, TRRAP, COPG1, NUP205, ABCF1, CCNC, CIMIP1, SNRPB, PSMD4, ZNG1A, NUP98, AP2S1, MEIG1, C12orf75, RNPS1, RHOQ, POLE, POLR1A, GTF2A2, GPN2,
PGD, WARS1, CPSF6, SYS1, ANGPTL5, HARS1, SNF8, NAA38, MIS12, CLSPN, PFDN6, RFC1, KRTAP5-10, VIRMA, ZNG1C, RPP38, RPS24, KPNA2, NUP107, AGAP6, GFPT1, ARL2, SLTM, SRRT, TRIM49D1,
TTC27, POLR3E, HIKESHI, WDR12, NMT1, NOP10, ZMAT2, ERVW-1, RRS1, EXOSC4, HJURP, RPL7A, RPP21, CLP1, EPC1, INTS8, CDCA3, POLR3C, H2BC5, CENPC, TNPO3, ATP2A2, SRP14, WDR36, FAF2,
EDF1, ASCC3, LIMS3, POMP, EXOSC7, AKR1B15, AHCTF1, STAM, CDK11A, CHMP5, NFYB, ILF3, ZNF431, PNPT1, CDC73, POU5F1B, TELO2, ARGLU1, SKA2, PLK4, UBE2L3, FCGR1BP, PPA1, RPL17, SYMPK,
USP37, WDR5, CENPM, MED7, TBCD, MEPCE, PSMB1, PTPN20, WDR7, DDX24, KNL1, SNAPC5, RSPH9, PPIE, WAC, ZNF844, HSPA5, EIF3G, MGAT4D, CALM2, CORT, YTHDF2, CACTIN, UTP20, KNTC1,
PDE7A, PSMC2, RRP9, CUL3, CSTF3, GOSR2, ENTPD7, UGT1A5, INTS1, PRCC, UTP6, CNOT2, UBA3, HYCC2, CAD, TTK, XRN2, NCAPH2, MED17, TRMT5, HMGB3, PNISR, PISD, GINS3, DROSHA,
RNGTT, NUS1, NOC3L, UFD1, MED14, GOLT1B, CNOT1, SLBP, NOP2, LETM1, HLTF, NUF2, ARPC2, NLE1, FPGS, CLNS1A, RNF40, RFC4, TAF7, CTR9, BRAP, CEP290, PAXIP1, NOC2L, ORC1,
SLC7A5, ZNF443, GNL2, HGS, PCYT1A, RNF113A, LUC7L3, SUPT4H1, MED24, RAD17, SKA1, RNPC3, WDR18, GAB1, SUZ12, ZNF577, EWSR1, IARS2, PGK1, NPNT, TANGO6, PPP4R2, H3-4, SRFBP1, IREB2,
UBE2NL, ACIN1, SETD1A, WDR48, IPO7, ATP6V1F, IQCB1, SUPT7L, HNRNPCL1, ZCRB1, RWDD1, THOC1, NOL11, ZNF814, COX19, PAICS, TAF8, NAA10, SUDS3, SRSF10, H3C14, RPL35A, CFAP298, TERF1, ZC3H13,
RSPRY1, H2AC15, BCL2L1, GUK1, ABLIM1, RTF1, TFIP11, PCBP1, SLC35B1, NOL6, HAPSTR1, POU5F1, IGBP1, ARF4, FBL, LSM10, NCAPD3, MRPL34, GNB1L, TAF1L, DRD5, ELAC2, THG1L, SART1, DCTN3,
TRAPPC5, RRP7A, NSL1, HNRNPM, FLI1, TXN, CHMP7, DNAJC17, C1D, EIF1AD, AMD1, AP2M1, VMA12, BUB1, HIGD1A, PPP1R11, RBBP6, GOLGA8R, LSG1, PRELID3B, SNRNP48, ATP6V0E1, VPS37A, PWP1, WDR77,
MED1, UBA2, AP1AR, RTCB, MTOR, EAPP, PABPN1, PYROXD1, MAU2, TADA2B, DONSON, HAUS3, RPL35, CEP85, BZW2, POP1, MED21, KYNU, KRTAP4-11, BTF3, RGPD2, ALX4, TMEM167A, GTF2F2, DDX51,
ITPK1, MALL, BDP1, MRPS10, PIGC, DMAP1, YPEL5, DPAGT1, CHMP2B, POLD3, CAP1, EIF5A, GTF2B, POLR1H, PSMD8, SEH1L, PPIL1, C11orf65, HYPK, DLEC1, GLS, TMEM68, CCND1, GTF2A1, OGDH,
IMPDH2, TIPARP, VTA1, MCRS1, RPS18, GNL3L, BIRC2, PSIP1, ARPP19, H2BC8, NMD3, WFDC11, ZNF91, RASA4, INTS3, TPT1, NLRP7, BYSL, PPARG, BANP, ABHD13, TUBG2, DSEL, ACTR3, RBM33,
H4C11, RERE, CNOT7, PDCD5, FNTA, CAB39, CYFIP1, H2AC1, SLC25A38, EMC3, RTEL1, MECOM, VPS53, ABCB7, ANAPC11, SFSWAP, PELP1, RAB7A, ATP2B1, NOPCHAP1, YKT6, ATP6AP1, CYRIB, DR1, DDX39B,
BUB1B, MAGEA2, UBE2H, HEXB, ANKRD34B, SORL1, CARS2, RMP64, DET1, TRAF2, XKR3, KCNJ6, ST7, EIF6, NELFE, ABCA6, ANXA8L1, ZNF407, SMG7, LMO7DN, NDUFAF6, TBCA, ABCG2, METAP1, TAF1D,
MIF4GD, ZMYM2, PARD6B, RSRC2, NOL7, ELL, ANKIB1, PPAT, POP4, DDX11, STX5, ACOT6, DDX6, CENPI, KCMF1, H3C1, CMC1, SMC2, GLRX2, HEMGN, MAPK14, ACO2, SRSF11, PABPC1, TAF1,
NCAPG2, ACSL3, DYM, PALS2, EIF3C, POMZP3, SAP18, GID8, PTK6, HSF2, HMGA1, PIGW, MAEA, EDC4, GTF2H1, ARMC7, PARP15, PCNA, TGS1, PRPF40A, C12orf56, ALG2, MFSD8, ANKFY1, GEMIN8,
BUD13, UBE2M, STN1, GTF3A, ATP6V0B, CABIN1, H2AC17, CRCP, VPS18, COX17, CCT8L2, RGP1, KRR1, MTA3, NFS1, VCX2, UBE2D2, EP400, SOS1, EEF1G, BAZ1B, DNAJB6, PIWIL3, MKRN2OS, HIBCH,
BOP1, ENAH, LIPM, RRP36, MYL12A

Screen: Cell-essential genes in ESO-51
Genes with a Scaled Bayesian Factor (BF) greater than 0 were identified as fitness genes (hits) for this cell line in this CRISPR screen. The modified BAGEL analysis computed gene-level BFs by the sgRNAs by averaging them instead of summing them. A 5% FDR threshold was used.
Cells: ESO-51 (Esophageal Cancer Cell Line)
Setup: Timecourse, 14 Days
Phenotype: cell proliferation
